Gene list: Delapril
Species: Homo sapiens
Database: Enrichr library LINCS L1000 Chem Pert Consensus Sigs
Set type: genes differentially expressed after treatment with a drug or compound
Resource: https://maayanlab.cloud/sigcom-lincs/#/Download

Up-regulated or higher (246):
RGCC, ZSCAN18, TMSB15A, CKS1B, CDC20, ATP2B2, HMBS, L1CAM, EPCAM, PPP3CA, GPX7, DUSP2, KCNN4, AZGP1, IDH2, PLXNB2, SLPI, GATM, CLU, ADAT1, PON2, FST, SMC1A, SFN, SOX11,
PERP, IFITM3, STAT4, ZNF586, MAL, ANXA1, CHCHD2, KRT19, PPOX, BTG3, TARP, ID1, CTSZ, TFDP2, INAVA, PLEK2, TAPBP, BANF1, HACD1, KRT15, TMEM14B, ZNF329, FBXL2, VSNL1, CPE,
ALDH3A1, TBC1D5, ELF1, NEFH, EVI2A, TFRC, GLUD2, PENK, APOA1, ALCAM, CNOT4, DCLK1, SNAP25, SUSD4, NXN, TNS3, ROBO1, DAZAP2, LYPD3, KRT8, BID, TSC22D1, GGA1, ARNT2, CD40,
SNRPG, PAN2, GPRASP1, MAF, RBP1, DYNC1I1, ERF, DGKA, MICAL2, ZNF274, SLC38A1, BEX4, FEZ1, MAPKAPK3, DACT1, ZNF281, HBD, TPD52L1, SERTAD2, DKK3, NLRP2, PER3, GOLGA8A, KLHDC3, SDC2,
S100A2, ACYP2, EXOSC4, MAGOH, ANKRD28, HHEX, PLBD1, ZNF544, SMARCA1, DOCK4, ITFG1, GPRC5B, RELB, ALAS2, DKK1, HMGN1, CAMTA1, PHLDA1, NSG2, PDE8B, COBL, CHST15, QKI, TM4SF4, LAMP5,
PLA2G4A, SCG5, FKBP4, MDFIC, EIF5A, TRIM16, AHSP, PCP4, CDK1, CD8A, MEX3D, DHTKD1, CLDN4, PRKCA, INHBB, DCT, MET, MDK, CD52, INA, CHIT1, PLP1, PNMA8A, ADD2, ENPP2,
PDGFC, UBE2E1, DDX3X, S100A14, PEG10, PPP1R3C, KRT5, SMAD1, S100A8, KRT23, ELF5, ARHGEF9, CD200, PEA15, NCAM1, ZFP36L2, DNAJC6, INPP5A, SLC2A1, MPO, GNAS, CREG1, NR3C1, ID4, PRAME,
MYO5C, CEMIP, EGR2, VAMP8, NGLY1, DLK1, QPCT, CHN1, MN1, LEF1, IFRD2, ZFPM2, ZNF134, SPHK1, FOLR1, BMP4, CEP68, DEFA4, MBOAT2, GRB7, KRT7, GNG4, PFKL, CHGB, GUK1,
CRIP2, MAMLD1, ATP2A3, SYT1, BAG2, ANPEP, CHI3L2, SPINT2, CADM1, CSGALNACT1, AMIGO2, FGFR3, HTRA1, MYBL1, PRR15L, OXSM, ZEB1, MT1F, CHST2, PSMC3, LTF, NMU, GNG11, APOBEC3B, ODC1,
CSTA, ANXA4, ICA1, PEG3, FRZB, TMEM158, TF, UGP2, PRSS21, CNN3, TNFRSF12A, ATXN1, FBXL7, TACSTD2, CPOX, DEPTOR, FGFR2, NAV3, ZNF589, NDST1, LSM3

Down-regulated or lower (249):
ATP6V1G1, TFF3, RPL36, ARPC2, TCTN2, ABCD3, SERPINB4, SPIN1, SLC30A5, SNRNP25, KDM5D, NFATC3, BIN1, CFDP1, SLC3A1, CALCB, MUC2, RAD9A, PLCB4, E2F2, CSNK2A1, REG1A, NAT1, ABHD2, EIF1AY,
IGF2BP3, MARCKS, IRF7, NPY1R, GK, PDGFRL, SHMT2, CLCA1, SRPX, PCK1, PDZD8, RNF19B, VNN1, CCND2, IMPA2, MAFB, SCD, MED13, PCDH17, TTC39A, RETREG1, TBL1X, COL1A1, TRPA1, COL3A1,
AREG, PTGER4, CALCA, USP9Y, WIPI1, SLC26A2, LYN, ZNF528, SASH1, CALML4, SECISBP2L, PTGER3, EDNRB, COL1A2, IGBP1, EIF3G, CCL20, ARHGEF7, TSPAN3, STUB1, PLCB3, TENT5A, MECOM, PROM1, ETV5,
SLC2A3, HMGB3, SLCO4C1, ABCB1, KCTD12, EXOSC10, DYNC1LI2, FAM50A, FAM107A, EVA1B, PARM1, DIO1, FBLN2, CDV3, PROCR, C4BPA, GEM, CYP4B1, RPS4Y1, ACSF2, PCNA, ITPRID2, RGS4, AGTR1, CYP1A1,
UNC13B, PNMA1, LGR5, TAGLN, PTHLH, SLC20A1, MMP1, LAMB1, NRIP3, LGALS3BP, ADAMTS1, POLR3G, TTC38, IKZF1, PLAT, CYFIP2, UGT2B17, PMM1, SPAG1, OPHN1, CIT, SULT1C2, FASTKD5, EIF4G3, CERS4,
SCD5, FBN2, FCGBP, CTSH, ATP1A1, SPON2, SQSTM1, PGAM1, ADCY9, EMC2, SLC4A4, CASP2, MMP3, JAG1, PAK1, CXCL8, SPRY2, INSR, ZBTB16, CRY1, SLC39A6, CALCOCO2, AKR1C1, G0S2, AHCYL2,
KBTBD11, SQOR, GAS1, HMG20B, LAMA3, RBM34, CCNG1, OXA1L, TFPI, AOC1, PRSS12, NPC1, DSPP, CDKN1B, CAMLG, CEACAM5, SCPEP1, APOD, DLX2, NOX1, ASCL1, GIPC2, WSB1, TDRD7, PDZK1,
KRT20, COL6A2, ASS1, AMACR, FOXG1, TCN1, VPREB1, GPER1, ATMIN, PTEN, BMP2, AKTIP, MEFV, MSRB1, SPINK4, TCIM, MTUS1, ACAA1, PDGFD, CTBP2, CASP10, SUCLA2, SH2B3, SGK1, WDR6,
CGA, CCN2, TFF1, HOXC10, POSTN, COG7, STAB1, MICAL1, PIPOX, PKP2, OLFM1, SPINK1, ABHD4, CXCL14, DUOX2, LIG4, AKR1C2, RARRES1, ECHS1, SPARC, DDX3Y, ATP6V0E1, RBBP8, RASSF4, HIP1R,
SPATS2L, SPP1, CEACAM7, GLYAT, TMEM176B, BPIFA1, PRPF4, AIM2, SEPHS2, RGS5, IDH1, RET, LPCAT1, TMEM176A, MGP, CLSTN2, MYO15B, PPFIA1, MMP12, CERS6, SAT1, CTSK, KHDRBS3, KLK12
